Rna-Seq Hdac2-Disrupted 293Ft Crispr-Cas9 GSE94947 1
Homo sapiens, Enrichr library RNAseq Automatic GEO Signatures Human

Study: GSE94947
Set type: genes differentially expressed between conditions of a GEO RNA-seq study

Up-regulated or higher (250):
PLD3, EVI5L, EBF4, COL6A1, GALNT14, HLA-B, NGEF, HTRA3, IFNAR1, JRK, OLFM1, SLC30A3, BEGAIN, HOXC11, ALKBH2, CRYZL1, TNFRSF10A, ZC3H3, ENO2, TRAPPC9, DGAT1, SEMA6B, MTHFD1, CPNE7, RIMS3,
MATK, MEGF6, ARHGEF17, LMCD1, SYNGR1, STC2, C14orf132, KRTAP19-1, CMBL, ADGRB1, PPP1R16A, CEP41, EPHX2, CFAP410, NOS2, YBX2, SHARPIN, KCNH2, ACSS2, PTGIS, CNNM1, ISYNA1, ALPL, SMTN, RCAN1,
RPL41P2, SEMA4A, ADCYAP1R1, SEPTIN5, VPS28, NOG, ICOSLG, CPSF1, HTR6, CTSH, FBLN1, PTENP1, MTRNR2L10, GUSB, SLC13A3, GIPC3, SOX8, SYT7, EPHB6, SLC16A9, AHNAK2, COL26A1, HLCS, SIM2, TMEM132E,
RPRM, AGO2, FAM43B, POU3F3, CRAT, ZNF780B, XYLT1, CCKBR, MCM3AP, URB1, ZCCHC24, FOXN4, MGAT3, RASGRP2, NEFM, SH2B2, SLC27A5, HLA-F, CKLF, INF2, PRXL2B, EEF1D, MDGA1, CBR1, PAQR5,
DPYSL4, GPAA1, TMEM50B, TSLIG3C, WASH3P, MSRB2, MS4A4E, DENND3, NEURL1, GART, PGCKA1, MYRF, EPHB2, AD000091.3, BOC, SSPOP, PSME2, FBLIM1, PLXNB2, FAM181B, NEK9, HOMER3, C8orf33, MYCN, DDX60,
UBE2G2, RHBDL3, SIK1, VPS26C, NYNRIN, SPDYC, LRATD1, PSME1, GNAZ, GALT, C2CD2, EEF1A1P13, PARP10, TONSL, LRRC3, RRP1, ST3GAL1, CPEB2, SHC2, GSTM3, KCNH3, PIK3CD, PFKL, ACSS1, RPL24P7,
BTG3, PRTFDC1, ADGRA2, IFNGR2, PRMT2, CYB561, P3H1, POFUT2, TRNP1, PER3, RASA4, EN2, ADCY7, BACE2, LSS, ZNF16, CYC1, ERFE, LTN1, SLC25A43, DGAT2, GFUS, TRIM46, COL13A1, GET1,
SLC29A4, DKK3, ASS1, ADGRB2, SDC3, B3GAT1, LAMC3, LRRN2, FOXO4, HSF1, E2F6, RPL8, MAD2L1, HMGN1, TCAM1P, CTB-52I2.4, JAKMIP1, SIX2, SMARCD3, GALNTL6, PTPRU, PLEC, SCARA3, PTK2, PTP4A3,
AGRN, CDKN2C, CUZD1, CHMP4C, NUTM2B, ATL3, GRINA, NOC2LP1, DARS2, IFI6, SMIM10L2A, COL5A1, CNTFR, CCT8, IL10RB, CABP1, SYT2, RP1-152L7.5, FOXL1, GLI4, ZP3, PODXL2, THNSL1, LTBP4, RENBP,
EFNA3, CACNA1H, YBEY, LTBP2, CYCSP45, COL6A2, KIF17, ZNF623, JAG2, ADAMTS1, GPR37, RNF157, ETS2, CILP2, KAZN, HSPG2, LOC102724594, RAMP2, ERBB4, BLVRB, SHISAL1, CDK18, TICAM1, SNRPA1, MLC1

Down-regulated or lower (250):
ABCB1, ABCC4, AC145212.1, AC145212.2, ADAM10, ADAM12, AKAP11, ALDOC, AMACR, AMOTL2, ANKH, ANKRD1, ANOS1, AR, ARFGEF1, ARHGEF34P, ARHGEF5, ARHGEF7, ARID3B, ASCC3, ATAD2, B3GLCT, BARHL2, BASP1, BEX1,
BRIX1, C5orf22, CARD6, CCDC144BP, CCDC169, CCT5, CDC14A, CDC16, CDH11, CDX2, CEBPD, CHAMP1, CHRNA3, CLCN4, CNPY3, COL14A1, CPLANE1, CPS1, CSRP1, CTNND2, CUL4A, DAB2, DAP, DCDC2, DDN,
DECR1, DIAPH3, DLGAP1, DMC1, DNAJC21, DOCK8, DROSHA, DSC3, DUSP6, DZIP1, E2F7, EFNB2, EGFLAM, ELF1, ESRP2, ESYT3, EYA2, FABP5, FASTKD3, FBXL7, FLRT2, FLT1, FOSL2, FOXO1, FRY,
GATA6, GBGT1, GCNT1, GDI2, GOLPH3, GPRC5A, GSPT2, GTPBP4, GUCY1A1, HAND1, HDAC2, HEY1, HLA-DOA, HMGCS1, HOXB2, HOXB6, HOXB8, HOXB9, HSPH1, HVCN1, ICE1, ICE2, IPO5, IQCC, IRF5,
JCAD, KIAA0040, KIF21A, KLF6, KLHDC9, KLHL4, KRT8, LAMP1, LARP4B, LGI2, LIFR, LPCAT1, LTBR, LXN, MAGEE1, MAOA, MAP3K4, MARCHF6, MBP, MEIS2, MFAP1, MFSD6, MICU2, MME, MPHOSPH8,
MRI1, MRPL36, MRPS30, MSX2, MTMR10, MTMR12, MTRR, MYO10, NAP1L2, NDUFS6, NET1, NETO2, NIPBL, NNT, NRP1, NSUN2, NTAQ1, NUP155, NUP58, OCIAD2, OR2A9P, OR7E38P, OTULIN, P2RX5, PAIP1,
PARP4, PARVA, PCDHA10, PCDHAC2, PCDHB15, PCDHB2, PCDHGC3, PDIA3, PDLIM3, PDZD2, PEX12, PHF11, PITRM1, PKP3, PLCB2, PLIN2, PNMA8B, PNPLA4, PRKAA1, PRMT2IP, PRSS30P, PTPN6, PTRHD1, PWWP3B, RAB31,
RAB40A, RAD1, RAI14, RAI2, RBM17, RIMOC1, RIPK1, RNF6, RP11-43F13.1, RPL37, SAT1, SH2D2A, SH2D4A, SH3BP5, SHISA2, SHROOM2, SHROOM3, SKP2, SLC35D2, SLC7A1, SMAD6, SMARCA1, SNAP23, SOX2, SPART,
SUB1, SUDS3, SUGT1, SUMF1, SYK, TAL1, TARS1, TASOR2, TBX1, TCEAL3, TENT4A, TFDP1, THRB, TMEM35A, TMOD3, TNMD, TPM1, TPP2, TRIO, TRPA1, TSPYL1, TUBGCP3, UBTF, UPF3A, USP12,
USPL1, UTP14C, VAMP8, WDR70, WWC3, ZBTB35, ZFP82, ZIC2, ZMYND11, ZNF106, ZNF28, ZNF426, ZNF525, ZNF563, ZNF592, ZNF595, ZNF622, ZNF671, ZNF682, ZNF700, ZNF730, ZNF813, ZNF85, ZNF880, ZNF91
